# BC-22-DS93_10uM

Organism: Homo sapiens
Source: Harmonizome dataset NIBR DRUG-seq U2OS MoA Box Gene Expression Profiles
Set type: drug perturbation
Association: gene-drug perturbation associations by differential expression of gene following drug perturbation
Measurement: gene expression by RNA-seq

Dose=10uM, 4-(2-Cyano-5-ethyl-7,7,10,10-tetramethyl-8,9-dihydronaphtho[2,3-b][1,5]benzodiazepin-12-yl)-2-fluorobenzoic acid, Retinoid RXRalpha Antagonists targeting RXRA (Novartis, 23626229)

Increased expression (5):
MT2A MT1E CLPTM1L MT1X SCN4A

Decreased expression (7):
- SREBF1 (sterol regulatory element binding transcription factor 1)
- LPCAT3 (lysophosphatidylcholine acyltransferase 3)
- SCD (stearoyl-CoA desaturase)
- DHCR7 (7-dehydrocholesterol reductase)
- FASN (fatty acid synthase)
- TINAGL1 (tubulointerstitial nephritis antigen like 1)
- RNF187 (ring finger protein 187)

Link: https://pubchem.ncbi.nlm.nih.gov/compound/23626229
